Organism: Homo sapiens
Source: Harmonizome dataset LINCS L1000 CMAP Signatures of Differentially Expressed Genes for Small Molecules
Set type: small molecule perturbation
Association: gene-small molecule associations by differential expression of gene following small molecule perturbation
Measurement: gene expression by L1000 assay

Increased expression (78):
- COLEC12 (collectin subfamily member 12)
- SYNM (synemin)
- ALOX5 (arachidonate 5-lipoxygenase)
- WNT5A (Wnt family member 5A)
- G6PD (glucose-6-phosphate dehydrogenase)
- OLFM1 (olfactomedin 1)
- TUBB2A (tubulin beta 2A class IIa)
- TUBB2B (tubulin beta 2B class IIb)
- SLC48A1 (solute carrier family 48 member 1)
- CHI3L2 (chitinase 3 like 2)
- GAP43 (growth associated protein 43)
- AKR1B10 (aldo-keto reductase family 1 member B10)
- SERPINE2 (serpin family E member 2)
- HMOX1 (heme oxygenase 1)
- KAZN (kazrin, periplakin interacting protein)
- PLA2G2A (phospholipase A2 group IIA)
- ABHD4 (abhydrolase domain containing 4, N-acyl phospholipase B)
- ABCC3 (ATP binding cassette subfamily C member 3)
- MAFB (MAF bZIP transcription factor B)
- RAP1GAP (RAP1 GTPase activating protein)
- AKR1C2 (aldo-keto reductase family 1 member C2)
- SLC7A11 (solute carrier family 7 member 11)
- DUOX2 (dual oxidase 2)
- S100A9 (S100 calcium binding protein A9)
- HSPA6 (heat shock protein family A (Hsp70) member 6)
- SLC16A3 (solute carrier family 16 member 3)
- SERTAD2 (SERTA domain containing 2)
- VEGFA (vascular endothelial growth factor A)
- TXNRD1 (thioredoxin reductase 1)
- AKR1C3 (aldo-keto reductase family 1 member C3)
- HTATIP2 (HIV-1 Tat interactive protein 2)
- ME1 (malic enzyme 1)
- TRIB3 (tribbles pseudokinase 3)
- PFN2 (profilin 2)
- TKT (transketolase)
- PIR (pirin)
- GPX2 (glutathione peroxidase 2)
- ATP1A2 (ATPase Na+/K+ transporting subunit alpha 2)
- ANGPTL2 (angiopoietin like 2)
- ADM (adrenomedullin)
- FAS (Fas cell surface death receptor)
- DENND1B (DENN domain containing 1B)
- ALDH3A1 (aldehyde dehydrogenase 3 family member A1)
- PLPP3 (phospholipid phosphatase 3)
- CES1 (carboxylesterase 1)
- PDGFRA (platelet derived growth factor receptor alpha)
- VWF (von Willebrand factor)
- MAOA (monoamine oxidase A)
- GCLC (glutamate-cysteine ligase catalytic subunit)
- AKR1C1 (aldo-keto reductase family 1 member C1)
- NRCAM (neuronal cell adhesion molecule)
- NQO1 (NAD(P)H quinone dehydrogenase 1)
- GCLM (glutamate-cysteine ligase modifier subunit)
- SQSTM1 (sequestosome 1)
- TSKU (tsukushi, small leucine rich proteoglycan)
- FTH1 (ferritin heavy chain 1)
- TRIM16 (tripartite motif containing 16)
- GABRE (gamma-aminobutyric acid type A receptor subunit epsilon)
- S100A8 (S100 calcium binding protein A8)
- CD163 (CD163 molecule)
- GBP2 (guanylate binding protein 2)
- DDR2 (discoidin domain receptor tyrosine kinase 2)
- HSPA1A (heat shock protein family A (Hsp70) member 1A)
- NPTX2 (neuronal pentraxin 2)
- NR0B1 (nuclear receptor subfamily 0 group B member 1)
- MAOB (monoamine oxidase B)
- PGD (phosphogluconate dehydrogenase)
- FOSL1 (FOS like 1, AP-1 transcription factor subunit)
- HIRA (histone cell cycle regulator)
- 1060P11.3
- CLIP3 (CAP-Gly domain containing linker protein 3)
- TALDO1 (transaldolase 1)
- TDP2 (tyrosyl-DNA phosphodiesterase 2)
- CYP1B1 (cytochrome P450 family 1 subfamily B member 1)
- KYNU (kynureninase)
- EPHX1 (epoxide hydrolase 1)
- ABCB6 (ATP binding cassette subfamily B member 6 (LAN blood group))
- UCHL1 (ubiquitin C-terminal hydrolase L1)

Decreased expression (28):
ATOX1 BCHE BIK CEP15 DEPTOR EIF5A ESR1 GPNMB GSTZ1 HES1 IFI27 IFITM1 IFITM3 KRT7 LUM NDUFB1 OAT PCLAF POSTN QDPR RAB25 RGS4 SH3BGRL SLIRP SPINT2
TFRC TNFSF10 TNS3

Gene set: BRD-A09984573_CD 01333_MCF7_6.0_h_10.0_um
